Gene set: CRCGN016_MCF10A.WT.HP_24H:F09
Species: Homo sapiens
Database: Harmonizome dataset Carcinogenome Chemical Perturbation Carcinogenicity Signatures
Description: nitrosoethylmethylamine 11.05 um perturbation at 24 h in MCF10A.WT.HP (Carcinogenome)
Set type: small molecule perturbation
Association: gene-small molecule perturbation associations by differential expression of gene following small molecule perturbation
Measurement: gene expression by L1000 assay

Increased expression (8):
- IGF2BP2 (insulin like growth factor 2 mRNA binding protein 2)
- RAC2 (Rac family small GTPase 2)
- DENND2D (DENN domain containing 2D)
- VAPB (VAMP associated protein B and C)
- ACAA1 (acetyl-CoA acyltransferase 1)
- TIMM22 (translocase of inner mitochondrial membrane 22)
- SLC75A1 (solute carrier family 75 member 1)
- MAPK9 (mitogen-activated protein kinase 9)

Decreased expression (18):
- ADI1 (acireductone dioxygenase 1)
- RNF167 (ring finger protein 167)
- CCNB1 (cyclin B1)
- ARID4B (AT-rich interaction domain 4B)
- HSPA8 (heat shock protein family A (Hsp70) member 8)
- LYPLA1 (lysophospholipase 1)
- FOS (Fos proto-oncogene, AP-1 transcription factor subunit)
- BASP1 (brain abundant membrane attached signal protein 1)
- MAP4K4 (mitogen-activated protein kinase kinase kinase kinase 4)
- MPC2 (mitochondrial pyruvate carrier 2)
- CREG1 (cellular repressor of E1A stimulated genes 1)
- SUPV3L1 (Suv3 like RNA helicase)
- LYPD3 (LY6/PLAUR domain containing 3)
- PPP2R3C (protein phosphatase 2 regulatory subunit B''gamma)
- RAP2A (RAP2A, member of RAS oncogene family)
- ENPP4 (ectonucleotide pyrophosphatase/phosphodiesterase 4)
- RBM12B (RNA binding motif protein 12B)
- FOSB (FosB proto-oncogene, AP-1 transcription factor subunit)
